Gene list: IL22
Species: Homo sapiens
Database: Harmonizome dataset LINCS L1000 CMAP CRISPR Knockout Consensus Signatures
Description: interleukin 22.  (NCBI Entrez Gene Database, 50616)
Link: https://ncbi.nlm.nih.gov/gene/50616
Set type: gene perturbation
Association: gene-gene associations by differential expression of gene A following perturbation of gene B
Measurement: gene expression by L1000 assay

Increased expression (250):
SPINK1 CDCA4 XIC KRT19 CCND2 POSTN CAV1 ARMCX2 AKR1C3 NUDT9 OLFM4 PTGER4 TIMM22 PAK1 C1orf54 JCHAIN DMTF1 MECOM DHRS2 ASS1 SLC26A3 MATN2 MDFIC PLAT FABP1
KRT20 GPC3 GPNMB IL1A PENK LCN2 SRGN SULT1C2 ADAM9 ADD3 ANXA3 DUSP11 LGALS4 TMEM243 TNNT1 AOC1 CAPZA2 GPR137B EVI2A ALDH1A2 SST AK4 CLEC2B DKK1 CAPG
CXCL8 CLIC3 HEPH LGALS3 RAB9A HPGD MDK LMO2 OGN CLCA1 IFI16 ZDHHC6 SRPX2 PIR GLOD4 TGIF1 CCK NPC2 LYPLA1 TFPI PUDP STXBP2 ISLR FABP5 SPARCL1
DUOX2 PLK1 ACSL4 CES1 KCNJ16 SAMSN1 IL1B EMP1 ZNF423 PPARG CD69 MCTP1 CCL20 RAP2B CRABP1 PNMA1 CHMP2B CXCL3 REG3A AKR1B10 STK17A ADIRF COPS4 SMURF2 MXRA7
FABP7 THPO ANXA4 PDLIM1 DCUN1D4 JAM2 CYBA GSTO1 TPST2 COMMD8 F2RL1 SMAD7 TAX1BP3 DEFA5 LRRC17 CLNS1A MT1E CCDC90B AKR1B1 BMP2 ELK3 CNTN1 CASP10 MME COL17A1
HOXA11 NXT2 CHEK2 C14orf132 ABCA8 KCTD12 FEZ1 CA4 CYRIB RGS4 NLRP2 GSDME S100A10 TRABD H1-4 BAD PLAU NYNRIN TMT1A ABCG2 LAMTOR3 POT1 MNAT1 ARPC1B SFRP4
SPINK4 DOK5 CCNG1 RNASE1 APOB IGFBP6 PJA1 EMP3 PDCD10 MYL12B REG1A CSTB COL14A1 MEP1A RBM3 MUC2 CEACAM7 ATP5MJ SUB1 FKBP11 MEOX2 CARMIL1 ARHGDIB PTHLH GPX2
S100P PRR5 ZG16 LY96 TP53I3 RP2 S1PR1 CYTH1 EIF1AX CRELD2 SQOR SLC39A4 MAD2L1 PEX2 POLG2 PDE1A LPXN CD34 CPQ ARL14 IFI27 UGT2B28 PLAAT4 KDM6A MAGEA3
IL33 CYP1B1 CTSE STAT4 CCL5 REX1BD POLE2 FGF9 SPON2 THAP12 PTGS2 MB VILL MRPL11 AKR7A2 MAFB APOBEC3G ADH1B RGS13 LDB2 PTN ADISSP DACT1 PODXL GGT1
POU2AF1 EPS8L3 SLC7A11 TNFSF4 COMMD10 REG1B BST2 CLDN5 SSBP1 TAGLN2 MYO5C OAT CTNNB1 SLFN12 NINJ1 CLDN7 AFP TP53TG1 VPS35 VEGFA OLFML3 H2AC6 RGS1 UPP1 PLGRKT

Decreased expression (250):
MAP7, RPS4Y1, DNAJA3, HBB, TBC1D8, AQP3, SSBP2, TXLNA, WDR7, HBD, GAPDH, NNMT, DNAJC12, LEF1, DEGS1, HLA-DQA1, TNC, MCOLN1, PRPF4, RTN1, TGFBI, NVL, RRS1, SIK1, SOX9,
IRS2, FCER1A, KDM5D, S100A7, SORBS2, GALNT7, CYB5A, MAP3K5, ZDHHC11, AZGP1, ALDH3A2, NFATC3, SLC27A2, DCLK1, CD55, DHCR24, IGFBP2, SLC44A4, YBX3, CADM1, CNPY3, FGF13, PLCB4, CCL19, TRIM14,
FOSB, CYP2B6, PRKAR2B, MNDA, H1-0, EIF1AY, SYT1, KCNS3, PTK2, KAZN, MAOB, SRPRA, DENND5A, REEP1, F5, NAV2, CYFIP2, AOPEP, HSPG2, PTP4A2, NR4A2, PYGB, MARCKSL1, CRISP3, CALML5,
EXPH5, CD1A, TSC22D1, KRT1, RNF167, C1RL, SERPINB4, PPL, CYP39A1, PER1, MYH10, TNS3, TOX3, SPOCK2, SH3BP4, HOXC6, PPM1H, MX1, INSM1, JPT2, KIF1B, ZBTB18, SLC5A6, HDAC4, PERP,
P4HB, MCCC2, AHSP, KCND3, SYNGR3, CXCL12, HOXC10, KCNK3, TUBB2A, TMEM45A, CIT, UNC13B, STEAP3, ACP2, CST3, RAD23B, TFPI2, CLU, CITED2, HOMER2, KRT23, PDHX, ABCC3, CBX5, RET,
IL20RA, ATP2A2, MCF2L, SEMA4D, CELSR1, SLC16A6, ENTPD4, PIP, GUCY2C, FOXC1, SCGB2A2, DGKD, CYP1A2, ABHD2, COL4A5, KRT16, MLPH, COBL, WFDC1, NPY, SERPINB7, TPPP3, CD4, ACSM3, ETS2,
CHMP7, GSE1, GALNT2, NBPF10, TMX4, TSPYL5, IL6ST, MED13L, RAB8A, ALOX5, STOM, PAIP2B, FBXO28, ST6GALNAC5, SVIL, CHPT1, GUSBP3, MTCL1, SLC26A2, ZBTB16, PDXDC1, ARHGEF12, TMEM63A, ALDH5A1, AUTS2,
PRKACB, XBP1, TARP, SNRNP200, HNRNPH3, ARG1, MTMR1, CEBPB, RETREG1, MOCOS, COXFA4L2, FGFR1, PROM1, SLC39A8, TM7SF2, TACSTD2, CBFA2T3, SERPINB3, ZCCHC2, DSG1, STIP1, MEN1, GDI1, IPO13, BRD3,
OAS3, EGLN3, ADD2, CDIPT, TGFA, L1CAM, SLC4A1, CHD9, FLRT3, HAL, MACF1, BCL11A, PHACTR2, SEC16A, SHTN1, TPP1, USP7, NKX3-1, TACC2, APBA2, TUBB2B, SLC2A1, MANSC1, DSC1, RAPGEF5,
PLA2G12A, RBPMS, XPO7, CLGN, MEIS1, HOXB6, NAPA, YARS1, ULK1, CDH6, ALAD, ITPRID2, CALML3, NOP2, GPATCH8, GOT1, DLK1, COQ8A, CP, ELOVL5, TMPRSS2, SCD5, IL13RA2, SYBU, BSDC1
